# DTP3_HS-578T

Organism: Homo sapiens
Source: Harmonizome dataset Tahoe Therapeutics Tahoe 100M Perturbation Atlas
Set type: drug perturbation
Association: gene-drug perturbation associations by differential expression of gene following drug perturbation
Measurement: gene expression by RNA-seq

DTP3 perturbation in HS-578T cell line (Tahoe Therapeutics)

Increased expression (100):
COL6A3, MYH9, VEGFA, PLEC, PABPC1, EEF2, TNIP1, CALR, ATP13A3, TRIO, SOD2, STC1, HSP90AB1, SMAD3, MT1X, HIVEP2, ST3GAL1, ANKRD11, HSP90B1, SLC39A14, NAV2, SPAG9, RPL3, PTK2, NPM1,
ARRDC3, APP, TMSB4X, EIF1, IGFBP3, SHB, PPP1R15A, MAP4K4, LDHA, NAMPT, ZFAND3, RASA2, SERPINE1, HNRNPU, CAMTA1, BHLHE40, YWHAZ, OGA, MYO9B, HNRNPA1, HNRNPA2B1, HSPA8, FMNL2, GOLGA4, NFKBIZ,
YBX1, DENND5A, PTMA, GNAI3, ADAM17, CNOT12, MRTFA, HLA-B, HIPK2, PDIA6, RLF, MED15, FXR1, ITGA5, SRRM2, SEPTIN9, SEPTIN2, SPTBN1, MARCHF6, CCNY, MSN, RBM39, SPOCK1, SDC4, PJA2,
PRRC2C, LOC112694756, CSDE1, EEF1A1, UBC, PACSIN2, MLF1, COL1A2, FLNA, HNRNPH1, HSPA9, PTTG1IP, KIF1B, NFE2L1, SUPT5H, RAD21, EWSR1, OPTN, DDIT4, TNS1, KPNB1, ICAM1, RND3, CADM1, HLA-C

Decreased expression (100):
- FN1 (fibronectin 1)
- CDH13 (cadherin 13)
- TIMP3 (TIMP metallopeptidase inhibitor 3)
- GAPDH (glyceraldehyde-3-phosphate dehydrogenase)
- GBE1 (1,4-alpha-glucan branching enzyme 1)
- NDRG1 (N-myc downstream regulated 1)
- PSD3 (pleckstrin and Sec7 domain containing 3)
- ADAMTS6 (ADAM metallopeptidase with thrombospondin type 1 motif 6)
- COL1A1 (collagen type I alpha 1 chain)
- ZBTB20 (zinc finger and BTB domain containing 20)
- MT2A (metallothionein 2A)
- SEMA5A (semaphorin 5A)
- PLOD2 (procollagen-lysine,2-oxoglutarate 5-dioxygenase 2)
- COL5A1 (collagen type V alpha 1 chain)
- RBMS3 (RNA binding motif single stranded interacting protein 3)
- TFPI (tissue factor pathway inhibitor)
- VCAN (versican)
- EGFR (epidermal growth factor receptor)
- NALF1 (NALCN channel auxiliary factor 1)
- FBN1 (fibrillin 1)
- TGFBI (transforming growth factor beta induced)
- ITGA2 (integrin subunit alpha 2)
- CNTN5 (contactin 5)
- PDE4D (phosphodiesterase 4D)
- GLIS3 (GLIS family zinc finger 3)
- CALD1 (caldesmon 1)
- LOX (lysyl oxidase)
- IER3 (immediate early response 3)
- TRPS1 (transcriptional repressor GATA binding 1)
- PRELID2 (PRELI domain containing 2)
- ITPR2 (inositol 1,4,5-trisphosphate receptor type 2)
- DPYD (dihydropyrimidine dehydrogenase)
- HMGA1 (high mobility group AT-hook 1)
- LTBP1 (latent transforming growth factor beta binding protein 1)
- RUNX1 (RUNX family transcription factor 1)
- MAGI2 (membrane associated guanylate kinase, WW and PDZ domain containing 2)
- ASPH (aspartate beta-hydroxylase)
- ABI3BP (ABI family member 3 binding protein)
- NKAIN3 (sodium/potassium transporting ATPase interacting 3)
- HDAC9 (histone deacetylase 9)
- DCBLD2 (discoidin, CUB and LCCL domain containing 2)
- F3 (coagulation factor III, tissue factor)
- HSPA5 (heat shock protein family A (Hsp70) member 5)
- SLC24A3 (solute carrier family 24 member 3)
- ZSWIM6 (zinc finger SWIM-type containing 6)
- IMMP2L (inner mitochondrial membrane peptidase subunit 2)
- PDE3A (phosphodiesterase 3A)
- VCL (vinculin)
- COL8A1 (collagen type VIII alpha 1 chain)
- MAP1B (microtubule associated protein 1B)
- SLC38A2 (solute carrier family 38 member 2)
- PRSS23 (serine protease 23)
- FRMD4A (FERM domain containing 4A)
- HMGA2 (high mobility group AT-hook 2)
- COL6A1 (collagen type VI alpha 1 chain)
- PAPPA (pappalysin 1)
- NABP1 (nucleic acid binding protein 1)
- EPHB1 (EPH receptor B1)
- OXR1 (oxidation resistance 1)
- NEK10 (NIMA related kinase 10)
- PDLIM5 (PDZ and LIM domain 5)
- ADAM12 (ADAM metallopeptidase domain 12)
- NAV1 (neuron navigator 1)
- UBE2E2 (ubiquitin conjugating enzyme E2 E2)
- DGKI (diacylglycerol kinase iota)
- ZFPM2 (zinc finger protein, FOG family member 2)
- SCD (stearoyl-CoA desaturase)
- ENO1 (enolase 1)
- ITPR1 (inositol 1,4,5-trisphosphate receptor type 1)
- NREP (neuronal regeneration related protein)
- PALLD (palladin, cytoskeletal associated protein)
- EGR1 (early growth response 1)
- BNC2 (basonuclin zinc finger protein 2)
- IARS1 (isoleucyl-tRNA synthetase 1)
- TENM3 (teneurin transmembrane protein 3)
- TIMP1 (TIMP metallopeptidase inhibitor 1)
- SUPT3H (SPT3 homolog, SAGA and STAGA complex component)
- FER (FER tyrosine kinase)
- FOXP1 (forkhead box P1)
- PDE10A (phosphodiesterase 10A)
- DST (dystonin)
- SLC8A1 (solute carrier family 8 member A1)
- ATXN1 (ataxin 1)
- PLCB1 (phospholipase C beta 1)
- GRIK5 (glutamate ionotropic receptor kainate type subunit 5)
- EXOC4 (exocyst complex component 4)
- SLC4A7 (solute carrier family 4 member 7)
- KCNQ5 (potassium voltage-gated channel subfamily Q member 5)
- PRR16 (proline rich 16)
- MBNL1 (muscleblind like splicing regulator 1)
- CUX1 (cut like homeobox 1)
- RAI14 (retinoic acid induced 14)
- KCTD16 (potassium channel tetramerization domain containing 16)
- CNKSR3 (CNKSR family member 3)
- TMEM158 (transmembrane protein 158)
- MBD5 (methyl-CpG binding domain protein 5)
- GOLGB1 (golgin B1)
- TMEM263 (transmembrane protein 263)
- INTS6 (integrator complex subunit 6)
- ABL2 (ABL proto-oncogene 2, non-receptor tyrosine kinase)
